Organism: Homo sapiens
Source: Enrichr library RNAseq Automatic GEO Signatures Human
Set type: genes differentially expressed between conditions of a GEO RNA-seq study

Up-regulated or higher (250):
GSTO1, TBX2, MMP14, RASD2, GLRX, WLS, PC, TMEM132A, STAC2, ID2, SLC12A6, P4HA3, PDGFRB, AKR1C1, EGR1, HAS1, SERPINE2, CSGALNACT1, EMILIN1, KYNU, HMGA1, NAMPT, ID3, PPP3CA, PTGS1,
SYNPO, CLMP, PHLDA1, TWIST1, H6PD, FZD8, COL7A1, BDKRB2, INSC, NOTCH3, BMP2, PDE4B, FGL2, TENT5A, TFPI2, SMIM3, MCL1, SNAI1, PITPNC1, MMP3, AHI1, ADGRA3, ID4, SMOC1, PTP4A1,
PID1, ITGA2, BHLHE40, ISG20, LDLRAD3, ST3GAL1, TGFB1, PDLIM5, MT2A, PDE4D, SPRY4, SMOX, LTBP3, SLC2A13, GNG11, RIPOR2, NRIP1, SAT1, CSRP1, SFRP1, ISLR, TNFRSF6B, SPHK1, ARMCX3, CXCL6,
IL11, OAF, MEDAG, IL6, PDZRN3, SYT7, LIF, TFPI, S100A16, GEM, COL5A3, P3H2, WNT5A, RGS16, SLC39A14, MALL, PICALM, RARG, TIMP1, GLIPR1, CXCL5, CRABP2, VWA5A, CA2, PITPNM1,
JUNB, ADK, SPTLC3, RNF145, WWTR1, ICAM1, PTGS2, STX1A, BMP6, ARMCX2, ABHD2, SEC14L2, PLAUR, PCSK1, PENK, SLC6A6, CD82, COL22A1, FURIN, CAMKK1, EPAS1, ADGRG1, CDCP1, ASS1, SPON1,
S100A4, CXCL8, PTPRU, CTNNB1, NR4A2, A4GALT, KCTD12, NBPF14, ERRFI1, CHMP1B, TMEM158, PYGB, STK17A, SDC1, MT-ATP6, G0S2, ITPRIPL2, FGF7, ERGIC1, SSBP3, PDK4, GDF6, PPFIBP1, INHBA, BZW1,
SH3BP5, IGFBP5, ACSL4, BDKRB1, PDE3A, PTHLH, SLC20A1, ANPEP, ID1, GPX3, DLX3, PTGES, GJA1, LXN, PDE7B, DUSP1, RND3, ANKH, CRLF1, KLHL13, ADGRL4, ADAMTS5, CDON, ETV1, FAM107B,
MARCKSL1, C11orf96, GALNT1, ITGA10, NRP2, FAM124A, EDIL3, SOX4, PDLIM4, IL33, MT1X, STC1, TGFB3, NEGR1, SYT12, SIRPA, SCUBE3, CD276, SLC5A3, CTSL, ARRDC2, PRG4, ABTB3, CNIH3, MCAM,
ATP2B1, PPP1R3C, ESM1, NR4A1, SAMD11, PGM2L1, NID2, GAS1, BAALC, APCDD1L, GPRC5A, PPP1R14C, FOXC1, NT5E, LAMC2, TNFRSF10D, SLC7A8, SOCS2, ADAM19, TSC22D1, RAB27B, ITGA5, HBEGF, ISM1, EGR3,
FAM20C, PMEPA1, DUSP4, DUSP6, DIRAS3, IER3, PLA2R1, HGF, SCX, TSPAN2, FYN, RAB31, RASD1, ITPRIP, CYP24A1, ZCCHC24, GRB14, SRPX, PTGER2, OSR2, GK, IER5L, GFPT2, PGF, NIBAN2

Down-regulated or lower (250):
ABHD4, AC004231.7, ACTB, ACTG1, ADD3, ADM2, AHNAK2, AHRR, AJUBA, AK5, ALDH1A3, ALDH1L2, ALPK2, AMOTL2, ANGPTL7, ANLN, ANXA2, APPL2, ARHGAP29, ARHGAP35, ARL4C, ARNT2, ASNS, ATF4, ATF5,
ATP2B4, ATP8B1, BASP1, BLOC1S5-TXNDC5, C11orf68, C4orf46, CADM1, CALD1, CALM3, CAP2, CARD10, CAV1, CAV2, CCBE1, CCDC80, CCDC85B, CCL2, CCN1, CCN2, CCNA2, CCNB1, CDC20, CDC42EP2, CDC42EP3, CDH2,
CEMIP, CENPF, CEP250, CEP55, CHAC1, CITED2, CLDN11, CMKLR2, COL12A1, COL16A1, COL8A1, CPA4, CRIM1, CSF1, CTSC, CYP1B1, CYTH3, DAPK1, DCLK1, DDAH1, DHCR24, DKK1, DLC1, EFEMP1, ELOVL6,
EPB41L4B, EPG5, EPRS1, ERCC6, EZR, F2R, F3, FAM43A, FBN2, FGF2, FGF5, FHL1, FLNA, FLNB, FMN2, FOSL1, FRMD6, FST, FTH1, GADD45A, GALNT10, GARS1, GAS6, GATA6, GCLM,
GDF15, GDF5, GLS, GNB4, GPR68, GRAMD2B, GREM1, HAS3, HEG1, HERC4, HHIP, HMGB2, HSPB7, IARS1, IGFBP3, IPO5, IRAK1, ITGA11, JADE1, KCNK2, KCNQ5, KRT19, KRTAP1-5, KRTAP2-3, LACC1,
LMNB2, LMO7, LOC102724560, LOX, LOXL3, LOXL4, LPXN, LRRC2, LRRC8D, LTBP2, LY6K, MARCHF4, MARS1, ME1, MEF2A, MEGF6, MEOX2, MEST, MFAP5, MOCOS, MSC, MTHFD2, MYO1B, MYO1E, NCEH1,
NEK7, NGF, NIBAN1, NLGN1, NQO1, NR3C1, NREP, NTN4, NUPR1, ODC1, OLFML2B, OSBPL8, OSR1, PAPPA, PCK2, PDE1C, PDGFC, PEA15, PEAK1, PHF19, PHGDH, PLCE1, PLCL1, PLK2, PLPP3,
PNMA2, POSTN, PRC1, PRKCA, PSAT1, PTGIS, PTX3, PXDC1, RALGPS2, RBMS3, RGL1, RGMB, RGS20, RNF150, ROR1, RPS6KA2, SECTM1, SEL1L3, SEMA3C, SEPTIN11, SERAC1, SERPINE1, SESN2, SGMS2, SH2D4A,
SH3BP4, SLC12A8, SLC1A5, SLC38A1, SLC38A2, SLC7A11, SLC7A14, SLIT2, SMURF2, SPEN, SSTR1, STAT1, STC2, STOM, SVEP1, SYNE1, TANC1, TGFBR2, TGFBR3, THBS1, TIPARP, TM4SF1, TMEM47, TNFAIP3, TNFRSF11B,
TNPO1, TNXB, TOX, TRAK1, TRAM2, TRIB3, TRIM16, TRIM16L, TRIP13, TUBA1B, TUBB, TUBB4B, TXNIP, TXNRD1, UGCG, UGDH, VASN, VAT1, VDR, VGLL3, WNT5B, XPOT, YARS1, ZFAND5, ZNF469

Gene list: Epidermal Activates Β-Catenin Integrin-Linked GSE121697 2
Study: GSE121697
